ABL2 knockdown 96h HCC515
Homo sapiens, Enrichr library L1000 Kinase and GPCR Perturbations

Set type: genes differentially expressed after knockdown, knockout, mutation or overexpression of the named gene
Resource: https://clue.io/

Up-regulated or higher (300):
ATXN2L, LRCH1, DOCK9, LYN, CCT8L2, TEX13B, ZNF174, DIS3, ZNF442, SGCD, MYF5, DOHH, NLGN4Y, CAMSAP2, TBX10, ASCL2, CUL4A, TNPO2, IRGC, PRDM8, DYRK1A, ENOX1, MAMLD1, SLC25A23, ZNF221,
MGAT4A, PKD2L2, NKTR, CAPN2, HNF4A, HS3ST1, KRT36, KRT84, GLI2, CCDC71, RORC, ACOX1, ZNF184, ANKEF1, PRR5L, WASL, TSLIG2, STAG3L1, GJC1, HSPA12A, ZSWIM1, TRAK2, CDC14B, DPY19L1P1, HES2,
CDK6, LOC100507164, MUSK, ZNF280B, PPIA, SEL1L, GPR31, SLC67A1-AS, FUT5, PLEKHH3, PRMT2, TYRO3, BTNL3, HLCS, ZNF236, SSX5, PLEKHS1, TAPT1, H2BC15, ZNF112, ZNF324, OBP2A, CRACDL, MTMR8, LOC400084,
RASA1, NEUROD4, ELP6, UBXN1, FAABTP, RBM8A, LRRC42, MYO7B, GDF15, PHF20L1, URB1, ATXN7L1, ZNF200, ABI2, LMTK2, PLA2G3, CYP2A7P1, SCN7A, LFNG, CADM4, NCOA2, KLHL20, C1orf105, NLGN3, SNX7,
ABCC9, IRS4, TREH, CD44, CGGBP1, SNX29P2, H4C8, FERMT2, ACTR8, POLR1HASP, CHRNA4, PHF2, FRMD8, PAFAH1B1, COIL, HSPA4, OTUD7B, PYGO1, OCRL, DGKQ, ZKSCAN5, SCNN1G, KLHL22, ZNF205, IL1B,
ZNF79, OR10C1, PTPN21, RHBG, CD8B, ZNF771, PCDHGA9, TTTY14, CORO2B, ST8SIA2, HTR5A, IL37, PCDHGA3, SLC27A2, FOXH1, ZNF140, STAG3L4, SEMA6C, EBLN2, MAP3K13, DZIP1, ZCCHC14, PRKAG2, SLC38A7, LSS,
MED31, DYM, HSPA1L, VPS13D, UPF3A, METTL16, CYTH3, RCAN3, RAD21, ERBB3, CD2BP2, NUP153, ZCWPW1, GPER1, ARMCX4, PREX2, FOXL1, ORC1, FOXB1, MAP1LC3B, CIAO1, CIITA, SNORA21, PCDHGA11, RBM5,
MBD4, EHMT2, KCNQ4, ADAMTSL4, TSSK1B, BICDL1, DKKL1, SLC22A14, NEU2, CDKL3, BTBD7, JRK, SUPT20H, SYDE1, CNTN2, FOXC2, H1-1, OSGIN2, SYNGR3, KPNA1, KCNAB3, CCSER2, PDLIM4, NAV3, RFX1,
DYNC1LI2, IPO9, RBL2, PLCG1, NOS1, PKD2L1, GPR45, ZNRF4, RAP1GAP, RCL1, ZFY, INSL6, PSME4, ASAP1-IT1, KCNC3, PTMS, TEX15, ZNF3, FBXO9, ASTE1, CCDC40, RAB40AL, VIL1, PLD2, BICD1,
NRF1, WNK1, SMG6, GPR135, H3C1, DPY19L1, NIPAL3, PDPK1, PRDM16, GSK3B, USP4, SFSWAP, MCF2L-AS1, CDK13, TBC1D2B, RAB30, ZNF484, ATP2A2, TES, SPATA1, AAK1, AMIGO2, SRPX2, PIK3R3, PRDM2,
OSBPL10, AMACR, VPS54, MPDZ, EVC, GSG1, COPA, ZNHIT2, GRB10, RSPH14, PRUNE1, CALD1, ZNF337, OAZ3, TPSG1, STAB2, GNRH1, ADAM20, TRAPPC10, CXCR6, TOP3A, CTDSPL, CD28, H4C4, PPFIA2,
PACC1, CTNS, TTLL5, C1orf159, PIWIL2, PCDHA2, PAX3, PRUNE2, C2orf42, WDR59, SYK, B3GALT2, PPARA, IRX5, FZD8, ZNF248, SLC38A1, HTR1D, RGR, TEX28, SLC25A14, TBCE, ECE1, CCHCR1, SPHK2

Down-regulated or lower (300):
ABCA2, ABRAXAS2, ADAMTS6, ADISSP, AKIRIN2-AS1, ANKS1B, ARG2, ASMT, ATPAF2, B3GALT5, B4GALNT1, B4GALT7, BMP8B, BRD7P3, BRS3, BUB1, C10orf95, C5AR2, CCDC134, CCDC144A, CCDC9, CCZ1, CD300C, CD40, CDC40,
CENPO, CEP164, CEP250, CFAP70, CHRNA10, CHRNB4, CHRNE, CLASP2, CLDN16, CNOT9, COLQ, CPLX2, CTAGE1, CUL5, CYSLTR1, DCTN1, DDAH1, DDR1-DT, DDX47, DEFB126, DIPK1A, DKFZP434C153, DMC1, DNAH3, DTNB,
ECH1, EIF2B4, EIF2B5, EPPIN, ERCC6L, EXOC6B, FAM182A, FAM204A, FAM66D, FASTKD2, FBXO22, FBXO41, FKBP4, FLT1, FOXM1, FOXN1, FOXP3, FUT4, G6PC2, GABRG3, GABRR1, GFER, GH2, GLI1, GLRA3,
GMPPA, GNRHR, GORASP2, GP6, GPR107, GPX5, GRM6, GYPE, HJURP, HMOX2, HNRNPU, HOXC11, HOXC13, HRH2, HRH4, HTR7, HUNK, HUWE1, HYI, IDH1, IFNA21, IL21, IL36R, INO80B, INSRR,
ITGB1BP1, KCNAB2, KCNK13, KCNMB2, KDM4D, KIF18A, KIR2DS5, KIR3DX1, KLF8, KNL1, KPNA6, KRT38, KRTAP4-7, KXD1, LCOR, LILRB1, LIM2, LINC00474, LOC100128640, LOC100130741, LOC100287483, LOC100505960, LOC100507424, LOC390940, LOC730227,
LPCAT3, LPL, LRIT1, LYPLA2P1, MADD, MAPK4, MEFV, MFAP3L, MGAT1, MGC4859, MKI67, MLST8, MMP24, MMP27, MRM1, MTRR, NAE1, NCAPG, NCKIPSD, NCLN, NDUFA5, NFU1, NIN, NLRX1, NPAP1,
NPPA, NSFL1C, NUDT2, NUDT7, NYX, OPN1SW, OPRM1, OR10H2, OR1E1, OR1F1, OR2J2, OR2W1, OR3A1, OR7C1, OR7C2, OR7E19P, OR7E24, OXCT2, PAFAH1B2, PAQR5, PBOV1, PCMT1, PIAS2, PLEKHM1, PLK4,
PNPLA4, POLR1G, POTEKP, POU1F1, POU6F1, PPCDC, PPIL2, PPP2R1B, PRKACG, PRKCG, PRMT2IP, PRO2012, PRPF18, PRX, PSMD5, PTPRS, RAD51AP1, RAD51D, RARB, RAVER2, RBMY2FP, RDH8, RECK, RFC1, RGS7,
RHOT2, RNF2, RPL21, RPL37, RPL7, RPL9, RPN1, RPS10, RPS14, RPS15, RPS15A, RPS18, RPS24, RPS3A, RPUSD2, RREB1, RRH, RTEL1, SAFB, SCAND2P, SCN8A, SDC1, SEC14L3, SFI1, SH2D3A,
SH2D3C, SH3BP2, SHPK, SIK2, SKA1, SLC18A1, SLC19A3, SLC25A1, SLC30A3, SLCO1A2, SMC1A, SMC2, SMO, SMYD5, SNRPD2, SOX15, SPDEF, SPN, SPOUT1, SPTLC3, SSX3, SSX7, STAMBPL1, STARD8, STRN3,
SZT2, TAAR2, TAF1B, TAF9, TAS2R7, TAS2R8, TAS2R9, TCF20, TCL6, TEX41, THTPA, TIAM2, TIMM8A, TK1, TMEM238L, TNIP1, TRAPPC9, TRIM2, TRIM46, TRMT61B, TSHB, TYMS, UBOX5, UBQLN3, UFL1,
ULBP1, USP19, USP49, VENTXP1, VHL, VRK1, WASHC5, WDHD1, WDR55, WFDC8, WNT10B, WRNIP1, WWC1, XCR1, XRCC6, ZBTB25, ZFR2, ZIC4, ZNF157, ZNF205-AS1, ZNF287, ZNF613, ZNF638, ZNF835, ZZEF1
